Organism: Homo sapiens
Source: Enrichr library LINCS L1000 Chem Pert
Set type: genes differentially expressed after treatment with a drug or compound
Resource: https://clue.io/

Up-regulated or higher (66):
- AAMDC (adipogenesis associated Mth938 domain containing)
- ADCYAP1 (adenylate cyclase activating polypeptide 1)
- ADRA2A (adrenoceptor alpha 2A)
- ADRA2B (adrenoceptor alpha 2B)
- CD40 (CD40 molecule)
- CD86 (CD86 molecule)
- CFAP68 (cilia and flagella associated protein 68)
- CFH (complement factor H)
- DDX28 (DEAD-box helicase 28)
- DTNA (dystrobrevin alpha)
- EDA (ectodysplasin A)
- GNAT1 (G protein subunit alpha transducin 1)
- GTPBP8 (GTP binding protein 8)
- HAVCR1 (hepatitis A virus cellular receptor 1)
- HLTF (helicase like transcription factor)
- HTR5A (5-hydroxytryptamine receptor 5A)
- HUS1 (HUS1 checkpoint clamp component)
- IFT81 (intraflagellar transport 81)
- IGHMBP2 (immunoglobulin mu DNA binding protein 2)
- IL17RC (interleukin 17 receptor C)
- IL21R (interleukin 21 receptor)
- IQGAP1 (IQ motif containing GTPase activating protein 1)
- ITCH (itchy E3 ubiquitin protein ligase)
- KIF17 (kinesin family member 17)
- KIF22 (kinesin family member 22)
- LDOC1 (LDOC1 regulator of NFKB signaling)
- LRPAP1 (LDL receptor related protein associated protein 1)
- MAT2A (methionine adenosyltransferase 2A)
- MEIS3P1 (Meis homeobox 3 pseudogene 1)
- MPP3 (MAGUK p55 scaffold protein 3)
- MYO10 (myosin X)
- NBR1 (NBR1 autophagy cargo receptor)
- NPAS2 (neuronal PAS domain protein 2)
- NPHS1 (NPHS1 adhesion molecule, nephrin)
- NRXN2 (neurexin 2)
- OR10J1 (olfactory receptor family 10 subfamily J member 1)
- ORC1 (origin recognition complex subunit 1)
- PATJ (PATJ crumbs cell polarity complex component)
- PAX4 (paired box 4)
- PCBD1 (pterin-4 alpha-carbinolamine dehydratase 1)
- PDPK1 (3-phosphoinositide dependent protein kinase 1)
- PLCE1 (phospholipase C epsilon 1)
- POLR1HASP (POLR1H antisense, pseudogene)
- POLR2I (RNA polymerase II subunit I)
- PPFIBP2 (PPFIB scaffold protein 2)
- PPIA (peptidylprolyl isomerase A)
- PRC1 (protein regulator of cytokinesis 1)
- PRDM1 (PR/SET domain 1)
- PRPF18 (pre-mRNA processing factor 18)
- PRPF4 (pre-mRNA splicing tri-snRNP complex factor PRPF4)
- PRPSAP2 (phosphoribosyl pyrophosphate synthetase associated protein 2)
- PWP1 (PWP1 homolog, endonuclein)
- RGS9 (regulator of G protein signaling 9)
- TBX2 (T-box transcription factor 2)
- TCP10L3 (t-complex 10 like 3 (pseudogene))
- ZNF783 (zinc finger protein 783)
- ZNF79 (zinc finger protein 79)
- ZNHIT1 (zinc finger HIT-type containing 1)
- ZNHIT2 (zinc finger HIT-type containing 2)
- ZNHIT6 (zinc finger HIT-type containing 6)
- ZPBP (zona pellucida binding protein)
- ZRSR2 (zinc finger CCCH-type, RNA binding motif and serine/arginine rich 2)
- ZSCAN12 (zinc finger and SCAN domain containing 12)
- ZSCAN16 (zinc finger and SCAN domain containing 16)
- ZYX (zyxin)
- ZZEF1 (zinc finger ZZ-type and EF-hand domain containing 1)

Down-regulated or lower (44):
BRD4, CRYZL1, B3GALT4, EIF4B, ACADL, FUBP1, ADPRH, CHI3L1, DKC1, DDX17, CD7, SLC3A2, AGXT, SLC22A1, HAUS7, H2BC5, ERBB3, EIF1AX, AMZ2, FYN, ALDH18A1, CCL5, BMP1, AAK1, GDI2,
ZNF79, C6orf62, SSTR3, ARPP19, SLC38A6, RACK1, APOE, SIKE1, ADCK2, ATP2C1, ADM, PLXNA1, ATP6V1C1, DNTTIP2, SLC38A7, SINHCAF, PLP1, PRKACA, PODXL

Gene set: CPC006 SW948 6H-srt-1720-11.1
